Gene list: GSE242647 2 V 0 ADIPONECTIN MOUSE
Species: Mus musculus
Database: Enrichr library RummaGEO DrugPerturbations 2025
Study: GSE242647
Set type: genes differentially expressed after treatment with a drug or compound
Resource: https://rummageo.com/

Up-regulated or higher (1361):
2510039O18Rik, 2900026A02Rik, 4833439L19Rik, Abca1, Abcb6, Abcc1, Abcd4, Abhd18, Abi2, Abr, Acbd3, Acbd5, Acer2, Ackr2, Ackr3, Acox1, Acox3, Acp2, Acp6, Acsbg1, Actg1, Actn1, Acvr1b, Acvrl1, Acyp1,
Adam15, Adam17, Adam19, Adam8, Adam9, Adamts4, Adgrf1, Adgrf5, Adgrg2, Adipor1, Adipor2, Adm, Adpgk, Afap1, Agbl5, Agl, Agpat2, Agpat5, Ahcyl1, Ahnak, Ahnak2, Ajuba, Akap9, Alas1, Aldoa,
Alg11, Alg9, Alkbh5, Alox5ap, Als2cl, Amn1, Amotl2, Angptl4, Ankib1, Ankrd1, Ankrd37, Ankrd50, Ankzf1, Ano6, Anp32a, Anxa2, Anxa3, Anxa4, Anxa7, Ap3m1, Ap5b1, Ap5z1, Apba3, Apln, Apold1,
Appl2, Araf, Arf4, Arfgap3, Arfip1, Arhgap22, Arhgap23, Arhgap28, Arhgdib, Arhgef11, Arhgef12, Arhgef28, Arid2, Arid3a, Arih2, Arl6ip5, Arl8a, Arnt2, Arpc1a, Arpc2, Arpc5, Arrdc3, Arsa, Asah2, Asb7,
Asph, Atf3, Atf7, Atg4c, Atg9a, Atg9b, Atosb, Atp11b, Atp7b, Atp8a1, Atp8b2, Atrnl1, Atxn7, Atxn7l1, Atxn7l2, AU040320, Azin2, B3gat3, B3gnt3, Bach2, Bag2, Bcar1, Bcl10, Bcl2l11, Bcl2l2,
Bcl6b, Bcl9l, Bcorl1, Bdnf, Bend6, Bhlhe40, Bhlhe41, Bloc1s3, Bloc1s6, Blvrb, Bmp4, Bmpr2, Bnip1, Bnip3, Bnip3l, Borcs8, Bphl, Brat1, Bri3bp, Brox, Bsg, Bst1, Cacfd1, Cacna2d4, Calcoco1,
Cald1, Calml4, Camk2d, Camta2, Cant1, Capn2, Capn5, Card19, Carhsp1, Carns1, Casp6, Casp8, Cast, Cavin3, Cbln1, Cbln3, Cbx7, Ccdc137, Ccdc159, Ccdc186, Ccdc28a, Ccdc50, Ccdc66, Ccdc9b, Ccn1,
Ccn2, Ccnd1, Ccnd3, Ccng2, Ccni, Ccnl1, Ccnl2, Cd33, Cd34, Cd44, Cd47, Cd53, Cd55, Cd81, Cda, Cdc42bpb, Cdc50a, Cdh13, Cdh23, Cdk2ap2, Cdkn1a, Cdkn1b, Cdon, Cds2, Celf2,
Cenpb, Cep170, Cept1, Cfap251, Cflar, Cgnl1, Chac1, Chd2, Chd9, Chkb, Chmp2a, Chmp5, Chpf2, Chrnb1, Chst1, Chst3, Chsy1, Ciart, Cirbp, Cisd3, Cited2, Clcn3, Cldn12, Clic4, Clk1,
Clk2, Clk3, Cln8, Clock, Clybl, Cmas, Cnih1, Cnksr3, Cnn2, Cnot12, Cnot7, Cnrip1, Cntnap1, Cobl, Col12a1, Cope, Copg1, Copz2, Coro1b, Cox7a2l, Cpeb2, Cpq, Cracr2b, Crebl2, Crhbp,
Crim1, Crocc, Cry2, Cryz, Csnk1a1, Csnk1g1, Csrp1, Scp2, Ctnnd1, Ctsa, Ctsd, Cttn, Cttnbp2nl, Ctxnd1, Cul4a, Cul9, Cwc25, Cyb5r3, Cybc1, Cyld, Cyp19a1, Cyp26b1, Cyrib, Cyth1, Cyth3,
Cyth4, Daam1, Dag1, Dcaf11, Dcbld2, Dctn3, Ddah1, Ddit4, Ddr2, Ddx17, Ddx55, Dennd10, Dennd4b, Dgat2, Dhh, Dhrs1, Dhrs7, Dhrs9, Dhx57, Diablo, Dipk2a, Dixdc1, Dlc1, Dmtn, Dnaaf9,
Dnajb1, Dnajb2, Dnajb4, Dnajc16, Dnajc21, Dnajc5, Dnal4, Dnhd1, Dock5, Dock7, Dop1b, Dpagt1, Dpep2, Dpf1, Dram2, Dsel, Dst, Dtx2, Dusp1, Dusp10, Dusp14, Dusp4, Dusp5, Dynlt3, Dyrk1b,
Eaf1, Echdc1, Eci2, Ecsit, Edem2, Eef2k, Eeig2, Efcab3, Egln1, Egln3, Eid1, Eif1b, Eif4ebp1, Elac1, Elf4, Ell, Emc3, Emilin2, Emp1, Endog, Entpd1, Entpd5, Epg5, Epha4, Epm2a,
Epm2aip1, Eps15l1, Erc2, Erlin2, Ero1a, Erp29, Errfi1, Esam, Esd, Esyt2, Etfrf1, Evi5l, Exoc6, Exoc7, Ezr, F11r, F2r, F2rl2, Fads3, Fam107a, Fam114a1, Fam114a2, Fam117b, Fam13b, Fam162a,
Fam167a, Fam168a, Fam219a, Fam234a, Fam3a, Fam3c, Fam8a1, Fastk, Fau, Fbh1, Fbln2, Fbxl14, Fbxl17, Fbxl2, Fbxl20, Fbxl5, Fbxo10, Fbxo21, Fbxo32, Fbxo4, Fbxo42, Fbxw9, Fchsd1, Fer, Fermt2,
Fes, Fez2, Fgd3, Fhl2, Filip1l, Fkbp1b, Fkbp8, Flad1, Flna, Flnb, Flnc, Flt1, Flt4, Fmn1, Fn1, Fndc3a, Fndc3b, Fosl2, Foxf1, Foxo3, Fpgt, Frmd6, Frzb, Fst, FTL,
Fxyd5, Fyn, Fyttd1, Fzd7, G3bp2, G6pc3, G6pdx, Gabarap, Gabarapl2, Gadd45a, Gadd45b, Gadd45g, Gak, Galk1, Galnt11, Galnt3, Gapdh, Garin1a, Gba1, Gbe1, Gcc1, Gch1, Gde1, Rgs16, Gdi1, Gdnf,
Gfpt1, Ghrl, Gjb4, Glg1, Glipr1, Glt8d1, Gml, Gmppa, Gnb5, Golga1, Golga2, Golga7, Golgb1, Gopc, Gpat3, Gpr107, Gpr108, Gpr146, Gpr162, Gpr35, Gprc5a, Gprc5b, Gpx4, Gramd4, Grhl2,
Grhpr, Gsap, Gsn, Gtf2e2, Gys1, Gzf1, H13, H6pd, Hacl2, Haghl, Hapln4, Hax1, Hbegf, Hbp1, Hcfc1r1, Ppox, Hdac6, Hdac9, Hectd2, Hexb, Hgs, Hgsnat, Hif1a, Higd1a, Hikeshi,
Hilpda, Hk1, Hk2, Hmgcl, Hmox1, Hoga1, Hoxb3, Hoxb9, Hprt1, Hsd3b7, Dap, Icmt, Ier3, Ier3ip1, Ifnar1, Ift172, Igf1r, Igfbp4, Ikbip, Ikbke, Ikbkg, Ikzf2, Il10rb, Il13ra1, Il17rc,
Il24, Ilf2, Inafm2, Inf2, Inpp5d, Inpp5k, Insig2, Insr, Iqcc, Irgq, Isca1, Isg20, ISOC2, Itga7, Itgav, Itgb1, Itgb3, Itgb4, Itm2b, Itpk1, Itpkc, Itpripl2, Itsn2, Jarid2, Jcad,
Jkamp, Jmjd6, Jmy, Jun, Junb, Jund, Kank2, Kank3, Katnip, Kcna1, Kcne3, Kcnf1, Kctd11, Kctd16, Kctd5, Kctd9, Kdelr2, Kdelr3, Kdm2a, Kdm3a, Kdm4b, Kdm5a, Kdm5b, Kdm5c, Kdm6b, Kdm7a,
Khnyn, KIAA1958, Kif2a, Kifap3, Kitl, Klf10, Klf13, Klf2, Klf3, Klf6, Klhl21, Klhl26, Klhl5, Klk8, Kmt2e, Kmt5b, Ktn1, Lamc2, Lamc3, Lats2, Layn, Lbh, Ldb1, Ldha, Ldlrap1,
Lemd2, Leprot, Lgals3, Lims2, Litaf, Llgl1, Lman1l, Lmbr1l, Lmf1, Lmln, Lmo7, Lnpep, Lonp1, Loxl4, Lpcat3, Lpin2, Lpin3, Lrba, Lrp1, Lrp10, Lrp5, Lrp6, Lrrc32, Lrrfip1, Lrrk1,
Lrsam1, Ltbp3, Lxn, Lyve1, Macf1, Maco1, Maff, Mafg, Maged1, Malrd1, Maml1, Man1a, Man2b2, Map1lc3a, Map2k1, Map2k4, Map3k1, Map3k20, Map6, Mapk6, Mapk8, Mapk8ip3, Marf1, Marveld1, Mast4,
Max, Mbnl2, Mboat2, Mboat7, Mcf2l, Mcrip1, Mcub, Me2, Mea1, Mecp2, Med21, Megf8, Mertk, Metrnl, Mettl21a, Mettl23, Mettl27, Mex3d, Mfap3l, Mfn2, Mgst2, Micall1, Midn, Mif, Mims1,
Mindy2, Mink1, Mix23, Mkrn1, Mllt11, Mllt3, Mmp11, Mnt, Mov10l1, Pfn2, Mphosph6, Mpp2, Mpzl3, Mrgpre, Mrpl24, Mrs2, Mms19, Msi2, Msln, Msrb1, Psap, Mtcl2, Mthfd1l, Mthfr, Mtpn,
Mtss1, Mttp, Mturn, Mustn1, Mvp, Mxd4, Mxi1, Mxra8, Myadm, Mycbp2, Myh9, Myl6, Myo1h, Myo7a, Myo9a, Myo9b, Naa80, Nab2, Nabp1, Nadk2, Naga, Naglu, Nampt, Nap1l4, Narf,
Natd1, Ncam1, Ncstn, Ndfip1, Ndrg1, Ndrg4, Ndufs3, Ndufv3, Necap1, Nectin2, Nedd9, Nek1, Nfkbiz, Ngef, Nhlrc3, Nhsl3, Niban1, Nicol1, Nid1, Ninj1, Nipal1, Nisch, Nkiras2, Nlgn2, Nlrc5,
Nmt2, Noct, Nod2, Myc, Nop53, Noxo1, Npepps, Nphp3, Cnp, Nr1d1, Nr1h2, Nr3c1, Nrn1, Nrxn3, Nsun2, Nsun3, Ntn4, Ntrk2, Nucb2, Nudt16, Nudt18, Numb, Numbl, Nupr1, Nynrin,
Oaf, Ociad2, Ocrl, Odaph, Odr4, Oga, Ogt, Orai1, Os9, Osbpl5, Osgepl1, Ost4, Ostf1, Otud1, Oxsr1, P2rx4, P2rx7, P2ry2, P3h3, P4ha1, P4ha2, P4hb, Pacs1, Pafah1b3, Pakap,
Palld, Pals1, Panx2, Papss1, Parp16, Parp3, Parp4, Parp6, Pbxip1, Pcdh7, Pcgf5, Pcid2, Pctp, Pcyt1b, Pcyt2, Pde4b, Pdgfd, Pdk1, Pdk3, Pdlim5, Pdpr, Pdyn, Peak1, Pear1, Pecam1,
Per3, Pex6, Pfkfb3, Pfkl, Pfkm, Pfkp, Pgam1, Pgbd1, Pgd, Pgk1, Pglyrp1, Pgm1, Pgm2l1, Pgp, Pgrmc1, Pgrmc2, Phactr4, Phc3, Phf1, Phf10, Phlda1, Phldb1, Phospho1, Phtf1, Phykpl,
Pick1, Piga, Pigq, Pim2, Pip5k1a, Pkdcc, Pkm, Pkn1, Pkp2, Pla2g12a, Pla2g15, Pla2g4a, Pla2g7, Plat, Plau, Plaur, Pld2, Plec, Plekha2, Plekhb2, Plekhn1, Plet1, Plin2, Plin3, Plod1,
Plod2, Plpp1, Plpp5, Plscr3, Plvap, Plxna2, Plxna4, Plxnb2, Pnpla8, Pnrc1, Podxl, Polm, Polr2d, Polr3g, Porcn, Ppard, Ppme1, Ppp1r12b, Ppp1r13l, Ppp1r15a, Ppp1r3b, Ppp1r3e, Praf2, Prdm16, Prdx5,
Prelid1, Prkab2, Prkch, Pkd1, Prkx, Prmt2, Prnp, Procr, Proser2, Prr13, Prrg2, Prrt4, Prss22, Prune2, Psmd8, Ptch1, Ptger4, Ptges, Ptgfr, Pgf, Ptgis, Ptgs2, Ptk2b, Ptp4a2, Ptpn12, Ptpn22,
Ptpn23, Ptpre, Ptprf, Ptprj, Ptprk, Ptprn, Ptrh1, Pttg1ip, Pxdc1, Pxn, Qsox1, R3hdm1, R3hdm4, Rab11fip5, Rab18, Rab24, Rab2b, Rab34, Rab5a, Rab5b, Rab6a, Rabep2, Rac1, Radil, Ralgapa2,
Ramp3, Rap1gap2, Rap1gds1, Rap2a, Rapgef1, Rapgef2, Rapgef4, Raph1, Rara, Rarg, Rassf1, Rassf2, Rassf3, Rassf5, Rbfox2, Rbpj, Rcor1, Rcor2, Reck, Rest, Retreg1, Rfk, Rgs2, Rgs20, Rhbdd1,
Rhoa, Rhob, Rhobtb1, Rhou, Ric8a, Rin1, Ring1, Rinl, Riok3, Ripk3, Ripor3, Rlf, Rnasel, Rnd1, Rnf11, Rnf126, Rnf128, Rnf13, Rnf130, Rnf14, Rnf144b, Rnf145, Rnf181, Rnf19a, Rnf207,
Rnf217, Rnf39, Rnf6, Rnft1, Rock2, Rora, Rpl13a, Rpl18a, Rpl7, Rprd1a, Rps14, Rps27a, Rps5, Rps6ka4, Rraga, Rras, Rras2, Rsbn1, Rsrp1, Rtn4, Rubcn, Rufy2, Rundc1, Rundc3a, Rundc3b,
Rusc2, S100a10, S100a11, S100a6, S1pr1, Samd4, Samtor, Sap30, Saraf, Sars1, Sav1, Sbno2, Sccpdh, Scn5a, Sdc4, Sdcbp2, Sdf2, Sec16a, Sec61g, Selenom, Selenon, Selp, Sema4g, Serinc1, Serpine1,
Sertad1, Sertad2, Sesn2, Setd5, Setx, Sf3b1, Sfxn3, Sgms2, Sgtb, Sh2d5, Sh3bgrl3, Sh3yl1, Shb, Shc1, Shc4, Shroom4, Sidt2, Sigmar1, Sike1, Sipa1l1, Sirt5, Sirt6, Slc12a4, Slc16a11, Slc16a13,
Slc19a2, Slc20a1, Slc23a2, Slc25a1, Slc25a11, Slc25a36, Slc25a39, Slc26a1, Slc27a3, Slc27a4, Slc2a1, Slc2a8, Slc30a7, Slc30a9, Slc35a2, Slc37a4, Slc41a1, Slc41a2, Slc45a3, Slc48a1, Slc67a2, Slc9d1, Slco2a1, Smad3, Smad7,
Smg6, Smim14, Smim15, Smim3, Smox, Smtnl2, Smurf1, Snapc1, Snapin, Snca, Snx13, Snx21, Snx25, Soat1, Soat2, Socs3, Sorbs2, Spag9, Spg21, Spidr, Spink2, Spire1, Spred2, Spred3, Spry2,
Spryd3, Spsb1, Spty2d1, Sqle, Sra1, Add1, Srebf2, Srgap3, Srgn, Sri, Srr, Srsf5, Srxn1, Ss18l1, Ssh1, St3gal2, Stambp, Stat6, Stc1, Stk25, Stk39, Stom, Strip1, Stx2, Stx7,
Suco, Sulf1, Sulf2, Sun1, Suz12, Swap70, Syap1, Syne1, Synm, Synpo, Syt17, Taldo1, Tank, Tasor, Tbc1d1, Tbc1d2, Tbc1d23, Tbc1d24, Tbc1d30, Tbc1d8b, Tbc1d9, Tbcel, Tbkbp1, Tbl2, Tcf25,
Tcim, Tcn2, Tcta, Tctn1, Tdrd7, Tecta, Tef, Tenm4, Polk, Tet2, Tex264, Tgfa, Tgfbr2, Thbd, Thsd7a, Timp2, Tinagl1, Tiparp, Tjp2, Tk2, Tlcd3a, Tle3, Tmbim6, Tmed4, Tmem115,
Tmem134, Tmem154, Tmem167b, Tmem170b, Tmem175, Tmem179b, Tmem184b, Tmem230, Tmem260, Tmem40, Tmem45a, Tmem51, Tmem59, Tmem60, Tmem63a, Tmem63b, Tmem65, Tmem71, Tmod3, Tmsb10, Tmsb4x, Tmx4, Tnc, Tnfaip2, Tnfaip3,
Tnfrsf18, Tnfrsf8, Tnfrsf9, Tnk2, Tnks, Tnnc1, Tom1, Tor1aip2, Tor4a, Tpbg, Tpd52, Tpi1, Tpm1, Tpm3, Tpm4, Trappc6a, Trib1, Trib3, Trim16, Trim2, Trim3, Trim41, Triobp, Trip12, Trip4,
Trp53i11, Trp53inp2, Trp53rkb, Trpc1, Trpm4, Trpt1, Tsc22d1, Tsc22d2, Tsc22d3, Tshz3, Tsku, Tsnax, Tspan12, Tspan15, Tspan17, Tspan33, Tspo, Tspyl2, Tsr3, Ttc12, Ttc9, Ttf1, Ttyh3, Tuba1a, Tulp4,
Tusc3, Txnip, Ubald1, Ube2e2, Ube2o, Ufsp2, Ugcg, Ugdh, Ugp2, Ulk3, Unc119b, Use1, Usp22, Usp53, Usp8, Uvssa, Vamp2, Vapb, Vcl, Vdac1, Vegfa, Vhl, Vil1, Vldlr, Vma22,
Vopp1, Vps13b, Vps13d, Vps37a, Vstm5, Wbp1, Wbp1l, Wdcp, Wdfy1, Wdpcp, Wdr1, Wdr26, Wdr54, Wfs1, Whamm, Wipi2, Wnk1, Wsb1, Xpnpep1, Xpnpep2, Xylt2, Yipf3, Ypel3, Ypel5, Ywhag,
Zbtb18, Zbtb25, Zbtb38, Zbtb4, Zbtb43, Zbtb7b, Zc3h7a, Zdhhc12, Zdhhc24, Zdhhc5, Zdhhc9, Zfand2a, Zfand6, Zfp106, Zfp462, Zfp513, Zfp516, Zfp609, Zfp653, Zfp654, Zfpm1, Zfr2, Zfyve1, Zfyve27, Zmiz1,
Zmym2, ZNF292, ZNF395, ZNF446, ZNF688, Zswim4, Zswim6, Zswim8

Down-regulated or lower (1247):
Xpo1 Thada Ywhaq Ndufa5 Ints5 She Api5 Eif1ax Smchd1 Rasa1 Hgh1 Top2a Hmgb1 Polr3b Hp1bp3 Flot1 Trp53 Ubald2 Rogdi Hnrnpab Tcof1 Specc1 Imp4 Haus6 Man2a1
Shmt2 Qser1 Carm1 Mtr Ilf2 Cd200 Kntc1 Gli3 Neil3 Cep57 Cpne3 Rrp9 Gda Lysmd2 Copz1 Itih5 Heatr1 Sf3a3 Snrpg Lrpprc Mrpl42 Rif1 Arhgap11a Gar1 Ubr1
Abcf2 Metap2 Ep400 Atp5pb Rbbp7 Atad2 Mgat4a Hacd3 Srcap Eif2b1 Poglut2 Ints7 Calm2 Parpbp Vkorc1l1 Col13a1 H2ax Pmepa1 Pola1 Stmn1 Ttc27 Dnajc2 Cenpf Lbr Samhd1
Chtf18 Pak2 Slc5a6 Cenpa Cluh Raly Ccna2 Metap1 Tmpo Mrps27 Tomm5 Zfp91 Exosc2 Pdia5 Gas2l3 Cenpi Ptpa Ybx3 Knl1 Sack1d Bmp1 Eda2r Ubap2l Ttpa Abcb7
Dnajc9 Pitpnm2 Kpna4 Mcm5 Poc1a Ifrd2 Tars1 Actl6a Scrib Mvb12b Lsm3 Kpna2 Anp32b Dnajc13 Ptma Fkbp4 Gtf3c2 Hsph1 Rad50 Shmt1 Apex1 Cdc27 Eif2s1 Lin9 Ahctf1
Uqcrc2 Slc16a10 Htra2 Rcn2 Odf2 Tex10 Drg2 H3-3A Nrm Wdr18 C1qtnf6 Psip1 Atf6b Mcm10 Il6st Hint1 Gins3 Cct5 Tfdp1 Ifi35 Atl2 Tmed5 Mtap Lta4h Zbed4
SGO2 Aspm Myd88 Ddias Cerk Pus7l Lmnb1 Hnrnph2 Dicer1 Prmt3 Sprtn Gcsh Puf60 Got2 Tk1 Rrp15 Chd1l Rfwd3 Smc5 Hmgn2 Aaas Skp2 Pitrm1 Exosc10 Anapc7
Pphln1 Nsf Ddx31 Rabep1 Exoc5 Utp20 Polq Dnmt1 Spc24 Psmc1 Septin2 Srm Knstrn Get4 Nasp Pwp2 Zmym1 Mad1l1 Xpo5 Psmc2 Dusp7 Gpn1 Ssb Huwe1 Anln
Vps13c Zfp638 Pi4k2a Poc1b Zfp367 Jpt2 Gpatch4 Vash2 Atp1b3 Fnip2 Ewsr1 Atic Cyb5b Bub1b Nup155 Oat Thoc5 Khdrbs1 Pclaf Vav3 Sox18 Lsm5 Naa50 Melk Hnrnpdl
Calcrl Usp24 Nans Xpo4 Wdhd1 Tmed2 Birc5 Setd1b Eif4e Supt16 Cchcr1 Bpnt1 Rbm3 Tcerg1 Diaph3 Rps19bp1 Btaf1 Stag2 Ttf2 Dcps Isy1 Cdc7 Nde1 Cand1 Canx
Psmd1 Hmmr Recql4 Pxdn Hspa14 Hmgb3 Exosc1 Wdr62 Tmem204 Cct3 Prrc2a Nol6 Zmynd19 Nop2 Cct6a Lpcat4 Sacs Ncapg Gsto1 Impdh2 Nhsl1 Gtf2i Slc8a1 Dkc1 Brca1
Mis18bp1 Farsb Smad1 Npm1 Hs6st1 Ncapd2 Dpy19l1 Med12 Chek2 Rnf213 Ltv1 Plaa Bambi Pcmt1 Mecr Psme3 Nhsl2 Cdc23 Mmgt1 Exoc3l2 Arhgef39 Nop58 Nup88 Grn Exosc8
Zwilch Plscr2 Snx5 Mthfd1 Cyc1 Cit Mis12 Nol10 Cpd Acsl5 Nup205 Hspg2 Gins2 Dek Ppih Snx9 Gimap4 Set Nagpa Ly6e Cdk2 Arhgap18 Tardbp Etfa Ranbp1
Rpl35a Snrpd2 Nol9 Dennd5b Mxd3 Fkbp11 Hoxd8 Mybl2 Mki67 Tra2b Rbm15 Atp5mc3 Prpf19 Mdn1 Pbk Nfxl1 Hoxd9 Polr2b Tcf20 Rpa1 Tcf12 Gfm1 Snrpb Reps1 Anapc1
Samd5 Hnrnpl Noc4l Cdca3 Ca13 Snrpb2 Strn4 Mms22l Smc4 Ccar2 Mybbp1a Pigk Limd1 Msrb3 Ccdc85b Slc25a5 Ica1 Rfc5 Rgs3 Lsm2 Tbc1d2b Hspa8 Cdt1 Myo1b Ppp1r7
Idh2 Mtbp Plekho1 Zcchc14 Aifm1 Ipo9 Nopchap1 Atm Glud1 Ahcyl2 Hcfc1 Hoxb8 Rfc3 Atg3 Slbp Nin Oxa1l Pif1 Mtch2 Tnpo1 Nup62 Ints1 Map2k3 Dhx30 Nup43
Cox8a Mtmr2 Flvcr1 Rbm28 Pelp1 Smc2 Mrps7 Ncaph Phf5a Sapcd2 L3mbtl3 Ndufaf2 Hira Pus1 Arhgap19 Qdpr Atp6ap2 Cachd1 Ddx1 Rrm1 Timp3 Lrrc59 Gnptab Maz Pik3r3
Spag5 Cdc25c Hdac1 Brip1 Ndc80 Mrpl3 Sumo1 Pold2 Gmds Tbc1d4 Nup85 Pwp1 Pard3 Trim37 Pdia6 Odc1 Ndufaf4 Txndc5 Orc2 Dscc1 Kif23 Nup98 Afg2a Celf1 Skic3
Zfp41 Cs Kif20a Etaa1 Abtb3 Polg Hmgn1 Zc3h7b Bptf Metrn C1qbp Lmna Lin54 Rps2 Pfas Herc6 Josd1 Cenpe Zfp706 Ahsa1 St6galnac4 Hspa4 Rbm19 Ipo5 Ints15
Mcm6 Rufy1 Haus5 Dhx9 Rpl7l1 Pcnt Aatf Cbx3 Hdac2 Mad2l1 Sae1 Ubqln2 Myzap Gtpbp4 Kif24 Prkacb Ccdc15 Utp6 Cacybp Ets2 Ptges3 Ttll4 Slc38a1 Rcbtb2 Chaf1a
Hspe1 Pus7 Polr1a Prpf40a Fbxo5 Hspd1 Cdk4 Alad Gdf11 Mns1 Pnn Med22 Eftud2 Dctd Haus3 Klhdc2 Stat1 Plxnd1 Sgo1 Wdr76 Ccnb1 Nup214 Tars2 Mtmr12 Slc1a5
Pkig Cfap298 Morc4 Nono Qtrt2 Brca2 Ralgds Fam53b Il6ra Banf1 Scarb1 Ubqln4 Nusap1 Papola Kdr Wdr75 Prr11 Ddx21 Etf1 Pkp4 Dsn1 Topbp1 Slc5a3 Nptx1 Eif2b3
Selenoh Prdx5 Efnb2 Tipin Ptar1 Plpbp Brd7 Casp3 Srrt Cep128 Ccdc117 Otud4 Plp2 Itga1 Adamts12 Cntrl Fads1 Ect2 Ncapd3 Cdc6 Dot1l Slain2 Fkbp9 Nudt4 Cgas
Ifit2 Psmb7 Mpzl1 Hyou1 Vac14 Idh3a Fen1 Rps6kb1 Senp1 Nup37 Ddx39b Tbl3 Gspt1 Lamc1 Bccip Ckap2 Zgrf1 Eny2 Prc1 Ndrg3 Slc25a12 Pds5a Mpp1 Kif20b Hnrnpc Ecd
Ampd2 Cpt1a Klrg2 Nav3 Saxo6 Anapc5 Ska3 Cdc20 Prmt7 Herc2 KIF4A Ddx20 Gxylt1 Haspin Dnaja1 Tfrc Frrs1 Ptms Troap Pcdhgc3 Rrm2 E2f8 Ccl2 G3bp1 Riox2
Ezh2 Zbed3 Nap1l1 Arrb1 Cycs Nrp2 Suv39h2 Med4 Tsr2 Ehd2 Pa2g4 Pnpt1 Dhx29 Eme1 Top2b Rrs1 Rrp12 Dhx15 Cse1l Fli1 Rnaseh2b Dna2 Ptpn14 Polr2m Maml3
Fam111a Phgdh Ccsap Sfxn1 Aplp2 Ilf3 Gtpbp1 Myef2 Rad51 Xrcc2 Ftsj3 Rev3l Hnrnpa2b1 Tanc1 Pttg1 Wipf1 Map4k4 Mettl16 Cpsf1 Ak3 Senp6 Snx8 Rsl1d1 Srbd1 Msl2 Tbrg4
Lpar6 Wdr43 Mettl13 Cdk5rap2 Clspn Zc3h15 Haus4 Mat2a Chaf1b Slc25a32 Rtel1 Snrpe Mars2 Cyria Ccnf Dnajc3 Nkrf Fanca Vim Nsmce4a Txn2 Nrp1 Smc1a Larp4 Ccnb2
Vars1 Ssr1 Polh Cox6a1 Efl1 Nt5e Rasa3 Knop1 Rsl24d1 Cdc25b Hus1 Rnf115 Akr1b1 Pbdc1 Pold1 Pprc1 Gnl3 Arl8b Nup54 B4galt6 Hmgb2 Ttc39b Pum2 Vrk1 Gtf3a
Slc14a1 Cnbp Npm3 Etv6 Dhx33 Ints10 Naf1 Txn1 Aurka Wdr82 Srsf7 Lmo2 Tgfbr3 Exo1 Prmt1 Carnmt1 Gle1 Lrrc8b Pald1 Mastl Pycr3 Sf3a1 Tomm20 Fxyd1 Agfg2
Umps Fancd2 Baz1b Trmt61a Espl1 Clcc1 Aurkb Timeless Uhrf1 Pole Lgmn Racgap1 Disp2 Nek6 Elmo1 Spdl1 Dpy19l3 Slc45a4 Atp2a2 Lsm8 Dtymk Pmp22 Msh2 Slf2 Adsl
Helq Arpc3 Mrpl16 Uvrag Idh3b Ide Cct8 Prag1 Tmem44 Prim1 Ptp4a3 Cdca2 Pdap1 Cnot3 Larp7 Thrap3 Arl6ip1 H2az1 Pimreg Rfc4 Timm13 Pmf1 Dysf Cops3 Tnfsf4
Nek2 Tomm70a Atp5f1b Hmgn5 Ttc7 Gusb Ildr2 Usp48 Sort1 Nr1d2 Wdr77 Laptm4b Hmga2 Ppid Atp5f1c Prdx1 Alg10 Dtl Bclaf1 Col18a1 Ddx46 Elovl5 Rab3ip Nup93 Pspc1
Mcm4 Ttk Naa15 Tmem158 Dock4 Wdr12 Ebf4 Alyref Eri1 Rpn1 Eif1ad Nol11 Stil Mdc1 Utp18 Camkk2 Kpnb1 Ahr Uqcr10 Pmpcb Ap1s1 Thyn1 Srsf6 Pcna Rcc2
Cox10 Plk1 Hnrnpul1 Ltn1 Sh3pxd2b Depdc1a Smpdl3b Rbm10 Arid1a Ssh2 Mrps15 Ercc6l Klf16 Fasn Abcb1b Bub1 Ubtf Atp1a1 Ola1 Nolc1 Pola2 Ywhab Iqgap3 Ppp2r5d Idh3g
EIF2S3 Dhfr Ldb2 Serpinh1 Esco2 Rbl1 Ndc1 Lyar Ccdc86 Nuf2 Gtse1 Nfatc3 Ttc28 Larp1 Top1 Adgrl1 Vdac2 Ube2c Pds5b Ccdc22 Trappc13 Trip13 Usp15 Nufip2 Ube2k
Nptxr Cct2 Cdca8 Cbx5 Cks1b Traip Ccdc88a Ddx39a Csrp2 Usp10 Arhgap27 Gja1 Ube2l3 Amotl1 Naa25 Aggf1 Tasor2 Tbc1d31 Rdx Mrpl12 Cad Fam168b Gimap8 Mycbp2 Palb2
Pkmyt1 Spc25 Gmps Zc3hav1 Cks2 Gen1 Nhp2 Cdc25a Tacc1 Nat10 Bmp2 Wdr55 Crkl Nmd3 Pdcd11 Iffo2 Mcm2 Mpg Nudt5 Mcu Cdc45 Bora Snrpf Pdlim1 Fmnl3
Ubn1 Kmt5a Lgals9 Pcbp2 Septin6 Sorcs2 Dis3 Prkar1a Rgcc Nxt1 Prr5l Sucla2 Pias3 Prpf8 Prkd2 Ctc1 Ivns1abp Rbbp4 MORC2 Arsb Spp1 Bysl Gpihbp1 Slc75a1 Usp14
Gypc Kif2c Ndufa12 Rad21 Gprin3 Cct4 Tcea1 Sf3b3 Vps36 Casp8ap2 Hpf1 Pabpc4 Usp12 Rdh11 Sumo3 Gemin5 Nudt9 Hadhb Ggta1 St8sia4 Cep68 Rwdd1 Tacc3 Gnai1 Nup160
Rpa2 Polr1b Mcm3 Azin1 Enoph1 Serp1 Rwdd4a Ddb1 Tma16 Acat1 Lipa Gpd1l Chek1 Mical2 Atp5f1a Mtrex Srsf1 Plk4 Hadha Psma6 Orc6 Nup153 Yars1 Meaf6 Hnrnpa3 Prkar2a
Ddx11 Acaca Bzw1 Fkbp3 Tmem126a Ucp2 Ermp1 Cnot1 Eif5a Pask Acad9 Scarb2 Dbf4 Cpsf2 Nefl Smc3 Tyms Smarca5 Ppip5k2 Asap2 Nucleolin Ptcd2 Armc6 Mcm7 Sec23b
Ckap5 Atp5if1 Chchd3 Incenp Hnrnpu Cc2d2a Nedd4 Sfpq Ckap2l Bop1 Akap1 Nsd2 Ctsl Ncapg2 Dlgap5 Fanci Cep250 Rprd1b Tubgcp2 Fignl1 Prdx3 Kif11 Tgfbrap1 Smarcc1 Prmt5
Adam12 Eif4ebp2 Lsm4 Cenpn Tubg1 Pdxk Svil Vps35 Tpx2 Glo1 Cenpq Gga2 Kif18b Filip1 Pdia3 Gtpbp10 Sephs2 Erlin1 Suv39h1 Bst2 Rtn3 Snd1 Kif14 Trim28 Smad5
Ube2s Mrps28 Ppat Nudcd2 Nup107 Med14 Cdk1 Tal1 Foxm1 Pcca Kif22 Nrgn Mrps22 Mtdh Uchl5 Nnt Sipa1 Tomm22 Tcf19 Cep192 Polr1f Smg5 Pno1 Srsf3 Mrps6
Bag1 Cep55 Nup188 Mrpl13 Nelfa Eif3a Adarb1 Scfd1 Cep83 Ppp5c Tmed1 Cdk2ap1 Mrpl52 Noc3l Nipbl Mre11a Dctpp1 Ska2 Cdc42ep1 Tecr Hirip3 Bckdhb Eif3d Lipg Alg6
Eml4 Fam98a Ticrr Wdfy2 Prps1 Ctbp1 Mindy3 Nucks1 Gcat Hsd17b4 Clec1a Oxct1 Bzw2 Snu13 Usp1 Zkscan17 Ubap2 Rsad2 Ppm1g Tsr1 Rcl1 Slc11a2 Ppa1 Lmnb2 Cd320
Mtfr2 Fat4 Serbp1 Cip2a Abce1 Cct7 Elovl6 Kpna3 Lratd1 Cops4 Vbp1 Ak2 Nop56 Mrto4 Nsl1 Taf1d Oip5 Lig1 Fbl Syncrip Grwd1 Lap3 Rpap3 Hoxd10 Neurl3
Hat1 Cnot2 Pitpnb Clec14a Mast2 Mphosph9 Fancm Ssbp3 Telo2 Hells Zfp69 Prep Rad54l Phf19 Nup133 Hdac10 Mettl1 Srsf4 Tsen15 Asf1a Tpcn1 Recql Hnrnpd Faf1 Smarca4
Man1a2 Akt1 Gart Heatr3 Prps2 Cdca7 Kif15 Rad51ap1 Ipo7 Atad5 Tspan14 Xpo7 Dock8 Lsm6 Kars1 Twsg1 Asf1b Parp1 Shcbp1
